# OCIAD2

Organism: Homo sapiens
Source: Harmonizome dataset CM4AI KOLF21J CRISPRi Gene Perturbation Atlas
Set type: gene perturbation
Association: gene-gene perturbation associations by differential expression of gene A following perturbation of gene B
Measurement: gene expression by RNA-seq

OCIA domain containing 2.  (NCBI Entrez Gene Database, 132299)

Increased expression (209):
TPRX1, APOBEC3A, CDKN2A, GRAP, CD274, PITX3, C10orf67, ASTL, SYTL4, CLCNKB, PNPLA1, ARHGEF38, ZPLD1, FAM222A, ARL5C, CCDC13, PTK6, SERTAD4, CFI, NANOS3, ADRB2, LAPTM5, HLF, HMGCLL1, ZNF503,
TRIM35, RHOXF2B, FBXL8, RAI2, DNAJC5G, UCN, AKR7L, EPPIN, GIMAP2, CRYL1, ADGB, NOTUM, ZNF556, TDRD9, C9orf152, NLRP10, UBA7, KCNE2, DLX4, SHCBP1L, PRODH2, KRT26, RIMBP2, APLN, HBA1,
FETUB, OLIG2, XCL2, UCN2, SCNN1G, PSCA, CFHR4, LITAFD, RCVRN, CEACAM5, OR1C1, OR52E5, OR7D2, PCCB, ACE2, PCDHGC4, MOV10L1, LTB4R2, ZNF726, RBM33-DT, OOSP4A, PEAK3, CBLL2, CFAP206, CFAP97D1,
TBXT, CCN5, GUCY1A1, GPR85, ZAR1L, OLAH, GOLGA6L4, THPO, DAO, OR6C4, TNFRSF19, CLDN9, AZI2, OR2A25, ANXA13, CD79A, STARD7, C9, SASH3, ATP2B3, IFNL3, MYH13, ZNF575, CDK5, UROC1,
SLC22A10, OR56A3, CPSF4L, B4GALNT2, CRHBP, HMGB4, ADGRA1, RAD51AP2, ZNF541, RBBP8NL, BRDT, LY6G6D, FNDC8, PCDHGB5, FCN3, TSPAN32, OR1B1, PRSS54, ANKRD60, CYP1A1, LRRC15, CATIP, P2RX6, TEKT2, PCDHGA7,
C2CD4B, DRD5, DRD3, ARL13A, CGB7, HUS1B, TPPP3, TAF7L, TRADD, RNASE13, CDHR4, PRSS57, FUT5, GPR150, LPA, PASD1, CRYGA, IRX4, MRGPRX3, FXYD4, AVP, PTGS1, ARSH, MAB21L2, TDO2,
SP5, IL2RA, POPDC2, MUC22, STRC, GH2, OR56B1, NCAPG, DUOXA1, GRAP2, CCNO, PPP1R3D, PLK3, CASQ2, ADAM18, DRC1, CFAP47, CCNH, TSC22D3, RAB5IF, NAP1L5, RAMACL, SPHK1, EIF2S1, MAT1A,
MTHFR, POLR1B, BTNL9, CLDN4, CBX2, ETV2, ZAN, PXN, TUBB2A, PAWR, SH3GL1, HOMEZ, LAYN, MRPL51, YWHAG, PELI1, GNB4, SMIM26, TCL1A, CHST3, GPS2, DDRGK1, RPP25L, AMER1, UBTF,
NAXD, PSMB9, RGL2, MTFR1L, CEP162, ADIPOR1, CSF2RA, PSMB4, PARP2

Decreased expression (91):
NSG2 CSTL1 ANKRD31 HSH2D NPIPB15 RIPK4 PCDHB9 ADAM7 OCIAD2 ASB12 SHC2 EPHA3 GYPE PNMA3 ATOH7 KRABD3 FAM161B GPR22 IFT27 CLDN5 ZNF648 CYTIP BFSP2 SULT1A3 TRPV5
GSG1 SHISA7 AP5S1 SRL SHD CCDC178 FOXJ3 VMA21 KCNK15 FDX2 MIGA1 LOC112694756 DEPP1 TMEM35B PYY INSYN1 TEX29 FAM240C DDIT4 MARS1 OR56A1 BRAF GLRA1 AMDHD1 MYH11
PRKRA PAPOLA TUBA4B ARK2N HEXIM2 AVEN MXRA8 SPG11 ANPEP ICAM1 IPO9 SH2D3C MOSPD2 PCDH17 BMP4 ZEB1 INCA1 ACSS1 KIAA2012 ADAMTS16 SH2B3 DHRS2 FOXRED1 RTCB WNT9A
WDR47 KIF22 FOXN3 B4GALNT4 LMTK2 SHC1 BCL2L2 SPDYE5 TMEM91 MYBL1 WFDC8 CD7 SAP25 RABGAP1 C3orf70 RAB24
